Organism: Homo sapiens
Source: Enrichr library LINCS L1000 Chem Pert
Set type: genes differentially expressed after treatment with a drug or compound
Resource: https://clue.io/

Up-regulated or higher (39):
ACTL7A, ALDH7A1, ANK1, ATP6V0A1, BABAM2, BICD2, BIN3-IT1, CAD, CEP68, CHD8, COPS8, CREBBP, DLX5, DTX2, FCN1, FERMT2, FOXN3, GALNT10, GAR1, GFOD1, GHR, GNAS, H2BC8, ID4, IFNW1,
KCNC3, KLHL20, MIA2, NUMA1, PACSIN3, PFKL, PLXNC1, POLR2K, POU4F3, PPP6R1, PRDM2, RENBP, RIPOR1, XK

Down-regulated or lower (41):
ADGRB1 ADSL ALDH9A1 ALDOA ARHGAP25 ASGR1 BAD BCAT1 BUB1 C2CD2 CACNB2 CEP97 CIAPIN1 CLEC1B DAXX DIPK2B DUSP4 EDA EPHB1 FGF14 GFAP GP2 HLA-DQB1 IL1A KAZN
KIRREL1 MYL9 NALF2 PMM2 PODXL PRX PSTPIP1 RFX1 SERPINB3 SLC30A10 SLC38A6 SPINK2 SPP1 STAT5B TUBB6 URI1

Set: CPC013 ASC 24H-BRD-K11663430-10.0
